Organism: Homo sapiens
Source: CM4AI KOLF21J CRISPRi Gene Perturbation Atlas, Harmonizome

Up-regulated genes (229):
ACER1, ACP4, ADAMTSL2, ADCY2, ADTRP, AMBP, AP2A1, ARHGAP1, ARHGDIB, ARL10, ART4, ASMT, ATCAY, ATP8B3, B3GNT8, BARHL2, BAZ2B, BIN1, BIRC3, BPIFB1, BTBD19, BTC, C11orf86, C11orf87, C16orf54,
C1QL2, C5orf46, C7orf57, CACNA1H, CARNS1, CBX8, CCDC68, CCDC85A, CDCA2, CDH10, CEACAM8, CFAP276, CFHR3, CFHR4, CHCT1, CHRNA10, CHRNA6, CIART, CIITA, CIMIP6, CITED1, CLEC4G, CMKLR2, COL20A1, COX6A2,
CPLX4, CR1L, CRX, CRYBB2, CSTL1, CTRC, CTSS, CTSZ, CXCL2, CXorf58, CYP1A1, CYP26B1, DAPP1, DLGAP1, DNAJC5G, DRD3, EDN3, EFNA4, EGFLAM, ELAVL3, EMP1, ENDOU, EPHA5, EPO, ERRFI1,
FAM186B, FANCC, G6PC2, GBA3, GIPC3, GK3, GNAS, GPAT2, GPATCH2L, GSTT2B, GUCY1A2, HAPLN1, HBZ, HDAC4, HEATR9, HLA-DQA1, HPN, HRH1, ICE1, IL36G, IL4I1, INTS2, ISM2, ITIH2, KCNU1,
LAPTM5, LBX2, LMO2, LOC124904542, LOC124906010, LRCH4, LRR1, LRRC25, LRRC55, MAGED4, MFRP, MOCS1, MS4A6E, MUC13, MYH7B, MYL5, NACA2, NCKAP5, NEUROG1, NOPCHAP1, NOX3, NPAS4, NPIPB8, NPM2, NR4A3,
NT5DC4, NTSR2, OOSP4B, OR1C1, OR2A25, OR2B6, OR56A3, PADI4, PAPOLB, PCDH20, PCDHB14, PCDHB6, PCDHGB2, PCNP, PDE2A, PEPD, PHACTR3, PHOSPHO2-KLHL23, PLCH1, PLCZ1, PLEKHF2, PLEKHN1, PLET1, PLVAP, PNLIPRP1,
PNMA6F, PPP1R12A, PPP1R14C, PRAP1, PRKCB, PRR29, PSKH2, PSMC6, PXDN, QPCT, RAP1GAP, RASD1, RBM20, RDH16, RFX3, RFX6, RGPD3, RGPD5, RGS21, RPP21, RPRM, RPS28, RTL5, RXRA, SARS2,
SBK3, SBNO1, SBSN, SETSIP, SFTPD, SHE, SI, SIT1, SIX1, SKOR2, SLC25A26, SLC32A1, SLC36A2, SLC40A1, SLC47A1, SLC5A1, SMPX, SNX17, SPAG8, SPINDOC, SSH2, STK17A, SULF1, TAS2R46, TAT,
TBC1D5, TDRD1, TDRD6, TFB2M, TGM1, THEMIS, TIMP3, TIPE2, TMEM86A, TNFSF10, TNNI1, TPH1, TPPP3, TRIM26, TRIM74, TSNAXIP1, TUBA8, UBASH3B, UGT2A1, USP5, VMA22, VSIG10L2, WNK2, YIPF7, ZNF540,
ZNF556, ZNF575, ZNF74, ZNF93

Silenced gene: MT-CO1
